Gene list: CPC006 HT29 24H-ct-200783-10.0
Species: Homo sapiens
Database: Enrichr library LINCS L1000 Chem Pert
Set type: genes differentially expressed after treatment with a drug or compound
Resource: https://clue.io/

Up-regulated or higher (119):
- AASS (aminoadipate-semialdehyde synthase)
- ABCA1 (ATP binding cassette subfamily A member 1)
- ABHD17B (abhydrolase domain containing 17B, depalmitoylase)
- ACSBG1 (acyl-CoA synthetase bubblegum family member 1)
- ACTG1 (actin gamma 1)
- ADAM12 (ADAM metallopeptidase domain 12)
- ADD3 (adducin 3)
- ADIPOR2 (adiponectin receptor 2)
- AGL (amylo-alpha-1,6-glucosidase and 4-alpha-glucanotransferase)
- AGO2 (argonaute RISC catalytic component 2)
- AICDA (activation induced cytidine deaminase)
- AIMP2 (aminoacyl tRNA synthetase complex interacting multifunctional protein 2)
- ALDOB (aldolase, fructose-bisphosphate B)
- AMZ2 (archaelysin family metallopeptidase 2)
- ANKRA2 (ankyrin repeat family A member 2)
- ANKRD12 (ankyrin repeat domain 12)
- ANXA11 (annexin A11)
- APBA1 (amyloid beta precursor protein binding family A member 1)
- APOB (apolipoprotein B)
- APOE (apolipoprotein E)
- ARHGAP28 (Rho GTPase activating protein 28)
- ARHGEF10 (Rho guanine nucleotide exchange factor 10)
- ARHGEF15 (Rho guanine nucleotide exchange factor 15)
- ART1 (ADP-ribosyltransferase 1)
- ASIC2 (acid sensing ion channel subunit 2)
- BACE1 (beta-secretase 1)
- BDH2 (3-hydroxybutyrate dehydrogenase 2)
- BTD (biotinidase)
- C12orf43 (chromosome 12 open reading frame 43)
- C1orf35 (chromosome 1 open reading frame 35)
- C6orf62 (chromosome 6 open reading frame 62)
- CANT1 (calcium activated nucleotidase 1)
- CAPZA2 (capping actin protein of muscle Z-line subunit alpha 2)
- CCDC144A (coiled-coil domain containing 144A)
- CCNB1 (cyclin B1)
- CD52 (CD52 molecule)
- CD81 (CD81 molecule)
- CDHR1 (cadherin related family member 1)
- CENPI (centromere protein I)
- CEP68 (centrosomal protein 68)
- CGGBP1 (CGG triplet repeat binding protein 1)
- CLN3 (CLN3 lysosomal/endosomal transmembrane protein, battenin)
- CLU (clusterin)
- COL11A1 (collagen type XI alpha 1 chain)
- COL16A1 (collagen type XVI alpha 1 chain)
- CT62 (cancer/testis associated 62)
- CYP2U1 (cytochrome P450 family 2 subfamily U member 1)
- DNAJB4 (DnaJ heat shock protein family (Hsp40) member B4)
- EDEM3 (ER degradation enhancing alpha-mannosidase like protein 3)
- EIF6 (eukaryotic translation initiation factor 6)
- ENSA (endosulfine alpha)
- EP300 (EP300 lysine acetyltransferase)
- ERAP1 (endoplasmic reticulum aminopeptidase 1)
- ERGIC3 (ERGIC and golgi 3)
- ERLIN1 (ER lipid raft associated 1)
- F13B (coagulation factor XIII B chain)
- FAM149B1 (family with sequence similarity 149 member B1)
- FDFT1 (farnesyl-diphosphate farnesyltransferase 1)
- FUT1 (fucosyltransferase 1 (H blood group))
- FZR1 (fizzy and cell division cycle 20 related 1)
- GNL3LP1 (G protein nucleolar 3 like pseudogene 1)
- HADHA (hydroxyacyl-CoA dehydrogenase trifunctional multienzyme complex subunit alpha)
- HCRT (hypocretin neuropeptide precursor)
- HERC6 (HECT and RLD domain containing E3 ubiquitin protein ligase family member 6)
- HFE (homeostatic iron regulator)
- HIC2 (HIC ZBTB transcriptional repressor 2)
- HOXA11 (homeobox A11)
- HTR5A (5-hydroxytryptamine receptor 5A)
- IL17RC (interleukin 17 receptor C)
- INPP5D (inositol polyphosphate-5-phosphatase D)
- INVS (inversin)
- ITGB3BP (integrin subunit beta 3 binding protein)
- KCNA6 (potassium voltage-gated channel subfamily A member 6)
- KCNK1 (potassium two pore domain channel subfamily K member 1)
- KLF9 (KLF transcription factor 9)
- KNG1 (kininogen 1)
- LOXL1 (lysyl oxidase like 1)
- LYRM1 (LYR motif containing 1)
- MIA2 (MIA SH3 domain ER export factor 2)
- MPIG6B (megakaryocyte and platelet inhibitory receptor G6b)
- NPRL3 (NPR3 like, GATOR1 complex subunit)
- P4HTM (prolyl 4-hydroxylase, transmembrane)
- PHGDH (phosphoglycerate dehydrogenase)
- PKD1L1-AS1 (PKD1L1 antisense RNA 1)
- PKP3 (plakophilin 3)
- PLS1 (plastin 1)
- PMM2 (phosphomannomutase 2)
- POLR1HASP (POLR1H antisense, pseudogene)
- POP4 (POP4 ribonuclease P/MRP subunit)
- PPARG (peroxisome proliferator activated receptor gamma)
- PPP2R5D (protein phosphatase 2 regulatory subunit B'delta)
- PRPF18 (pre-mRNA processing factor 18)
- PTGES (prostaglandin E synthase)
- PTK2B (protein tyrosine kinase 2 beta)
- PUS7L (pseudouridine synthase 7 like)
- RABL6 (RAB, member RAS oncogene family like 6)
- RAC2 (Rac family small GTPase 2)
- RBMX (RNA binding motif protein X-linked)
- RFC2 (replication factor C subunit 2)
- RNF34 (ring finger protein 34)
- SH3BP5 (SH3 domain binding protein 5)
- SLC35F6 (solute carrier family 35 member F6)
- SMC1A (structural maintenance of chromosomes 1A)
- SPACA9 (sperm acrosome associated 9)
- SUPT20H (SPT20 homolog, SAGA complex component)
- SYNGR3 (synaptogyrin 3)
- TADA3 (transcriptional adaptor 3)
- TFDP2 (transcription factor Dp-2)
- TP53 (tumor protein p53)
- TWF2 (twinfilin actin binding protein 2)
- VAV3 (vav guanine nucleotide exchange factor 3)
- VWA7 (von Willebrand factor A domain containing 7)
- ZNF839 (zinc finger protein 839)
- ZNF84 (zinc finger protein 84)
- ZNHIT1 (zinc finger HIT-type containing 1)
- ZNRF4 (zinc and ring finger 4)
- ZP2 (zona pellucida glycoprotein 2)
- ZRSR2 (zinc finger CCCH-type, RNA binding motif and serine/arginine rich 2)
- ZZEF1 (zinc finger ZZ-type and EF-hand domain containing 1)

Down-regulated or lower (124):
- CCL22 (C-C motif chemokine ligand 22)
- CLPP (caseinolytic mitochondrial matrix peptidase proteolytic subunit)
- BCAR3 (BCAR3 adaptor protein, NSP family member)
- NRG1 (neuregulin 1)
- B2M (beta-2-microglobulin)
- LRRC41 (leucine rich repeat containing 41)
- TRIM13 (tripartite motif containing 13)
- ATXN1 (ataxin 1)
- C14orf93 (chromosome 14 open reading frame 93)
- AURKA (aurora kinase A)
- DDB2 (damage specific DNA binding protein 2)
- ZXDC (ZXD family zinc finger C)
- H2AZ2 (H2A.Z variant histone 2)
- ACRV1 (acrosomal vesicle protein 1)
- ZXDB (zinc finger X-linked duplicated B)
- NUP188 (nucleoporin 188)
- PHC1 (polyhomeotic homolog 1)
- PLCB3 (phospholipase C beta 3)
- TXNL4B (thioredoxin like 4B)
- ASB4 (ankyrin repeat and SOCS box containing 4)
- CACNG1 (calcium voltage-gated channel auxiliary subunit gamma 1)
- HIF1A (hypoxia inducible factor 1 subunit alpha)
- AFF1 (ALF transcription elongation factor 1)
- CADM4 (cell adhesion molecule 4)
- RAB27A (RAB27A, member RAS oncogene family)
- PPIA (peptidylprolyl isomerase A)
- AXIN1 (axin 1)
- ATP6V1D (ATPase H+ transporting V1 subunit D)
- CLTC (clathrin heavy chain)
- TSR3 (TSR3 ribosome maturation factor)
- ATF4 (activating transcription factor 4)
- LAGE3 (L antigen family member 3)
- TGFBR2 (transforming growth factor beta receptor 2)
- BLK (BLK proto-oncogene, Src family tyrosine kinase)
- AMD1 (adenosylmethionine decarboxylase 1)
- TACC2 (transforming acidic coiled-coil containing protein 2)
- SATB1 (SATB homeobox 1)
- GADD45B (growth arrest and DNA damage inducible beta)
- ARPC4 (actin related protein 2/3 complex subunit 4)
- EPB41L1 (erythrocyte membrane protein band 4.1 like 1)
- FTSJ1 (FtsJ RNA 2'-O-methyltransferase 1)
- ANO10 (anoctamin 10)
- ATP5PF (ATP synthase peripheral stalk subunit F6)
- IGFALS (insulin like growth factor binding protein acid labile subunit)
- ADK (adenosine kinase)
- AKR1C1 (aldo-keto reductase family 1 member C1)
- TOR1A (torsin family 1 member A)
- GREM1 (gremlin 1, DAN family BMP antagonist)
- B4GALT1 (beta-1,4-galactosyltransferase 1)
- NOTCH1 (notch receptor 1)
- CES2 (carboxylesterase 2)
- NOS3 (nitric oxide synthase 3)
- TBC1D31 (TBC1 domain family member 31)
- ARHGAP35 (Rho GTPase activating protein 35)
- DZIP1 (DAZ interacting zinc finger protein 1)
- GNAO1 (G protein subunit alpha o1)
- ADAM5 (ADAM metallopeptidase domain 5 (pseudogene))
- HAUS6 (HAUS augmin like complex subunit 6)
- APBB2 (amyloid beta precursor protein binding family B member 2)
- PHKG2 (phosphorylase kinase catalytic subunit gamma 2)
- CLPX (caseinolytic mitochondrial matrix peptidase chaperone subunit X)
- KCND2 (potassium voltage-gated channel subfamily D member 2)
- PPFIBP2 (PPFIB scaffold protein 2)
- KLK13 (kallikrein related peptidase 13)
- ADAR (adenosine deaminase RNA specific)
- ABCC6 (ATP binding cassette subfamily C member 6)
- CDHR5 (cadherin related family member 5)
- WNT6 (Wnt family member 6)
- NUP133 (nucleoporin 133)
- ATP2A3 (ATPase sarcoplasmic/endoplasmic reticulum Ca2+ transporting 3)
- DUSP3 (dual specificity phosphatase 3)
- DHX35 (DEAH-box helicase 35)
- ENPP1 (ectonucleotide pyrophosphatase/phosphodiesterase 1)
- BMP2 (bone morphogenetic protein 2)
- MMP1 (matrix metallopeptidase 1)
- CSTF2T (cleavage stimulation factor subunit 2 tau variant)
- CLEC5A (C-type lectin domain containing 5A)
- DOCK9 (dedicator of cytokinesis 9)
- FMO2 (flavin containing dimethylaniline monoxygenase 2)
- TDRD3 (tudor domain containing 3)
- TM4SF1 (transmembrane 4 L six family member 1)
- BBIP1 (BBSome interacting protein 1)
- ODAD2 (outer dynein arm docking complex subunit 2)
- CTTN (cortactin)
- GABBR2 (gamma-aminobutyric acid type B receptor subunit 2)
- ADAMTS8 (ADAM metallopeptidase with thrombospondin type 1 motif 8)
- ITCH (itchy E3 ubiquitin protein ligase)
- CYP1A2 (cytochrome P450 family 1 subfamily A member 2)
- CES3 (carboxylesterase 3)
- PPP2R5D (protein phosphatase 2 regulatory subunit B'delta)
- GUF1 (GTP binding elongation factor GUF1)
- LSR (lipolysis stimulated lipoprotein receptor)
- FCER2 (Fc epsilon receptor II)
- CD47 (CD47 molecule)
- ELAVL4 (ELAV like RNA binding protein 4)
- GOLPH3 (golgi phosphoprotein 3)
- ALDH6A1 (aldehyde dehydrogenase 6 family member A1)
- AKAP1 (A-kinase anchoring protein 1)
- SLC25A46 (solute carrier family 25 member 46)
- AGPAT5 (1-acylglycerol-3-phosphate O-acyltransferase 5)
- CCL18 (C-C motif chemokine ligand 18)
- DCAKD (dephospho-CoA kinase domain containing)
- KIF14 (kinesin family member 14)
- ERBB2 (erb-b2 receptor tyrosine kinase 2)
- EPM2A (EPM2A glucan phosphatase, laforin)
- CACNG2 (calcium voltage-gated channel auxiliary subunit gamma 2)
- GSTT4 (glutathione S-transferase theta 4)
- ANKRD13C-DT (ANKRD13C divergent transcript)
- FBLN2 (fibulin 2)
- MTCL1 (microtubule crosslinking factor 1)
- DPF2 (double PHD fingers 2)
- CHRD (chordin)
- CAP2 (cyclase associated actin cytoskeleton regulatory protein 2)
- CNOT4 (CCR4-NOT transcription complex subunit 4)
- MYL9 (myosin light chain 9)
- B4GALT7 (beta-1,4-galactosyltransferase 7)
- AMACR (alpha-methylacyl-CoA racemase)
- BCR (BCR activator of RhoGEF and GTPase)
- UFM1 (ubiquitin fold modifier 1)
- TM9SF1 (transmembrane 9 superfamily member 1)
- FBXW4P1 (F-box and WD repeat domain containing 4 pseudogene 1)
- ENOX1 (ecto-NOX disulfide-thiol exchanger 1)
- GAP43 (growth associated protein 43)
- GMNN (geminin DNA replication inhibitor)
